Organism: Homo sapiens
Source: Enrichr library RummaGEO DrugPerturbations 2025
Set type: genes differentially expressed after treatment with a drug or compound
Resource: https://rummageo.com/

Up-regulated or higher (1054):
TOP3B DVL3 ZNF839 ZNF337 ZNF224 TRIM6-TRIM34 MYO19 GK5 STK36 FBXO41 SGSH SDC3 DCUN1D2 OLFML2B PITPNA C1RL PCK1 CTSD LILRA6 TMEM233 SEMA3C MYRF UBR4 FUCA1 ZNF276
ZNF26 OAS3 WASHC2A TLR1 TET3 HSBP1L1 ADAMTSL2 MAP3K8 ZFP36L1 RANBP10 ZNF777 TAB3 MPEG1 TPRN NUP42 ZNF582 STRADA EIF2AK2 ZNF44 SH3PXD2A USP28 MYOZ2 APBB1 TAS2R8 TLDC2
CLIP3 PLXNA3 TAL2 MGRN1 TWNK GALNT12 EME2 KIAA0930 EPB41L4B CFAP221 GBA2 ERFE CD163 ZNF121 SLC27A1 PPP1R10 CFAP97 PSMD11 AOC1 SFPQ DDB2 CEP104 ZNF580 WDR62 PTPN21
ITGB5 CPNE7 PATZ1 RAD54L2 STAT6 CTSZ RNF115 MAN2A2 CAPN3 SRXN1 MCF2L CES4A CYTH3 TUBG2 MARS2 PLCG1 PIK3R5 ANKRD52 LILRA1 RASSF8 OR11H7 LRRC58 ZEB1 BBOF1 CROCC
RIPK1 ZBTB1 VWCE GGT7 WDR97 PRPF6 PPIF FGF20 THUMPD3 CRK DEFB108B TRPM1 NDUFA2 ZNF530 PRRT3 INPPL1 CLEC2D TRAPPC10 LSG1 MS4A4A ST14 NQO1 SLC23A1 PEX5L INTS7
XYLB OXSR1 FNTA FERMT2 NBEAL2 MX1 PRKCE AP1G2 ZNF587 SPG7 SEMA4A CXCL8 HMGXB4 FTH1 ZNF655 LRIG2 INTS12 CST3 ABCD4 MYSM1 EPB41L1 PARP14 FGF23 CTSK PRKRIP1
MLANA IGF2BP3 DDI2 TPM4 FN3K DUSP18 CCDC180 C5AR1 MED15 RNF207 BAIAP2 TACC3 RTF1 ANTXR1 KIF11 ABRAXAS2 POLR2J3 ZC3H12D ZNF641 TUBGCP6 SUGP2 TRIM35 SMPDL3A ITGB7 LANCL2
FXN DBF4B IL4I1 AIFM2 CD36 FOSL1 SEMA4F EOGT AGAP6 GRIN2D GPT FAM13B FKBP11 NDRG2 KIF1C RNF138 MICALL2 DCLRE1C EMP1 PSD4 ADAT1 EDNRB NPAS4 MAFB ARHGAP9
PVRIG FAM161B COL9A2 APBB3 FKRP ECHDC2 OSBPL11 MYO1E CSKMT TMEM201 AFMID MARCKSL1 TIRAP KCTD6 SS18L1 HEATR4 UCHL1 NT5DC2 GLI4 PNPLA7 RNF31 IBA57 GALNT11 CRYL1 ZNF354A
LMF1 CD86 ZNF354B ZNF331 NFATC2 PCDHB16 RRP1B HNRNPDL SMYD5 SCAF1 LSM14B PNPLA1 DOCK6 EXO1 MRNIP IL22RA1 CLIP4 SLFN5 SULT1A1 BCL9 RBAK-RBAKDN GLB1L3 BRD9 ANKRD6 SIGLEC14
LRSAM1 FAM177A1 QPCT SYAP1 CCDC150 CLN5 RAB8A ELMOD3 PROCA1 ANKRD10 VANGL1 ABCA2 ZNF366 INTS11 ODF2L BRF1 GPR183 YTHDF1 NINL PIR BIN1 FARP2 GOLGA8A TLR3 KLC3
TRMT6 MAPK8IP3 PACS2 SLC26A1 CDCA3 NPL ZNF226 ZNF621 DYNC2I1 DDX19B PCDHA6 SBDS ATG2A JAML TRIM55 PCDHB13 QSOX2 ZC3H12A PACRGL DEDD RMI1 TRIM68 CCER2 PTPRU TIPARP
MAP6D1 PBLD ERCC6L2 HLA-DQA1 COLEC12 DTX4 NSRP1 CSNK1D ELOA C9orf43 ZNF776 IDS SYNJ2 MRPS25 CDH24 HCAR3 C8orf82 TRIM52 PLCD3 NEK3 SLC36A1 GPR65 NISCH CD84 CEP135
GOLGA8B SMPD4 ARL8A LMTK1 CCDC78 ZNF652 TAS2R1 FTL PRDM4 C20orf96 CCDC88B ZNF746 TUBB2A UBE2G2 PHOSPHO1 UBE2I CPSF7 PALLD SLFN14 MYL5 LRP10 NAA40 ZKSCAN2 ZMYM6 TTL
RARA SLC4A11 ARHGAP31 KLHL21 GALM EEIG1 STRC S100A8 SRSF4 RGPD2 SPDYA GOLM1 ZNF514 MDK HPCAL4 PLEKHM1 PITHD1 DCDC2 GTF3C2 IFI30 GCFC2 ATP6V0D2 CASP8 IL18BP ENTR1
FRMD5 FPR1 TNK2 RBM15B ANXA11 KLF11 MROH1 CEP164 NUDT19 NUDT3 RELB SLC9B2 LHFPL5 MDM4 EIF5 ZNF8 PRPF38B PITPNC1 KAT2A MARCHF2 NELFCD ATG9B CUL9 CD59 RASA4B
AGAP5 GCLM HLA-DOB DAPK1 PKN3 B4GALNT1 AARD SKIL SAMD9L KCTD5 SYT15B INF2 PPRC1 GARIN1A NUMBL RBM15 SEPTIN8 PCSK7 STOX2 MIDEAS USP36 PHF11 ARHGAP27 NBPF11 NCBP3
TMEM72 BRME1 TUBGCP2 PHC2 GPATCH4 CSNK1E PHLDB1 TMEM255A KIF13B ZNF512B DMD MMP19 CSAD GRN SLC45A4 PCGF3 DDX51 SLC34A3 PREX1 SGPL1 PILRB GPAT3 SGCB INPP5F PLCB4
SLC25A36 AKAP1 CELSR3 USB1 KLHL17 OFD1 MYO6 EPAS1 GATA1 SLC25A22 NCALD SGSM2 AMY2B PLXNA1 PFKP AGL ZNFX1 GRIN2C CCR1 ZNF222 MAU2 ERICH1 SGK1 MS4A6E NFKBIE
PLXDC2 FUS CLDN15 NDUFA10 ZNF532 CAMK2G RIPOR2 PIGL DDHD2 CRY2 NDFIP2 TF C19orf44 MRAS ZNF503 ZNF195 TNPO2 LRRC25 LIG4 TENT4A PER3 CMC4 CYB561 GDF6 FZD6
CEP170B IRF1 PPP6R2 GNG13 PLEKHO1 SASH1 RIOX2 MCMBP BARX2 ZNF229 NLGN2 DDX42 DUX4 FAM120AOS NSFL1C SEZ6L2 UNKL DYRK2 HAUS5 GAS7 C1D FNBP4 ELF4 HGS DYNC1LI2
COL6A2 TNFRSF14 FIBP CLUH IFFO1 LRRC40 ZNF84 YPEL3 RNF227 METTL8 ENDOV UVSSA ARRDC4 AFF4 TMEM63A JOSD1 GPNMB FGD3 TDRD6 UNC5B SLC24A1 FABP4 PGAP3 MASP2 PLAA
BCL6 PLD2 SIGLEC1 SLC41A2 CMPK2 SLC15A3 MCCC2 FCGBP AGAP9 SERPINB8 CYLD SLC2A6 NME9 SACK1H DGKE PMM2 FGD2 TFR2 ACY3 PHLDA1 ATP11A CAMSAP1 AKAP11 XCR1 NFKBIZ
ZNF496 CFLAR CRCP MZF1 UPF3A POLR3C AKAP8 PCBD2 DHDDS USP11 KRI1 POLE CDK10 PARP16 KMT2B COIL PATE2 SDSL BPNT2 ZNF662 NPIPB13 DCAF8 MGAT4B GPHRB CNNM4
YAP1 GMIP PARP6 PDPR RTL10 FERMT1 TUBGCP5 IL10RA GPRIN1 GPR156 POMGNT1 KCP DYNC1H1 NCOA4 FILIP1L TRIM3 THUMPD2 KCTD7 SLC8B1 ANKMY1 RIPK3 ACTN2 PRCC DHX30 SQSTM1
CXCL2 C6orf163 S100A9 PRRC2B ZBTB37 TNFRSF1B MS4A6A ERVK3-1 TTLL3 SHISA4 SMARCD1 AVPR2 C8orf33 IGFBP3 IL1R1 UTP23 GTF2IRD2B MALT1 SLC26A11 GAK WIZ BCAM CHRNA10 TROAP PDK4
PRMT7 ANKLE2 LGALS9 ATG14 SMC5 ZC3H8 IQSEC2 LMTK2 COG1 KCNK13 DEGS2 ZNF583 C10orf95 CDK11A MMP9 REELD1 FCHSD1 S1PR2 MAPKBP1 KANSL3 CAPN2 PRPF40B TGM1 SETDB1 TNIP1
TRAP1 ZC3H7A ADAM28 AKT1 COL10A1 DNAJC27 FHIP2B DENND4B KRABD2 PPP2R3B PRUNE2 BIRC3 COL6A1 BCL2L11 DNM1L PCDHGB2 SAMSN1 OSGIN1 BTAF1 KIAA2012 MEPCE AQP9 CDKL1 PARP15 MELTF
DDHD1 TPH1 MINK1 AP3B2 PCGF5 ZNF587B P2RY6 C3 CD48 TRANK1 NECTIN1 PIGO CLBA1 NCEH1 POLR1A PDE1B UBXN10 DIPK1A TSPYL5 NADK SARS2 PDGFRB PGM2L1 RUNX3 AAR2
BRIP1 MYO1G PHF7 ZNF239 TTC7B KIAA1671 POU4F1 BMP8A CNNM3 RABL6 DNTTIP2 NCF2 KCTD13 VCAN C19orf47 ARMC9 SH3BP2 SLC49A3 ZNF274 KRT15 KAT14 MLLT6 C20orf204 BMF PDLIM2
SIN3B KIF27 ZNF529 EXOC7 TP53INP2 TMEM63C LACC1 ZNF227 MMP21 INPP5E GUCY1A2 TOMT STK24 TANGO2 NHSL3 PCDHB8 NKTR FAM219A FXYD3 DTX3 UBL4A IDUA THBD CASS4 SLC48A1
PHF10 SEMA6B RNF103 PIGW GEN1 MYBBP1A LY6G5B ZNF260 ENDOD1 GRIPAP1 PRDM1 FAM24A CHML SRSF8 MYH10 NLRC5 MYOF PRKAG2 CCDC39 PPP1R15A SAFB2 NKD2 CROT NRN1L CCDC120
CCDC85C FECH SLAMF7 UBXN2A SELENON MERTK ABL1 ZNF850 JAK2 ITGAX PLEKHH2 HNRNPC NPLOC4 MSANTD2 GPX3 CORO6 GCLC GABRR2 PEDS1 MT1X SMTN TUBB4A ZBTB49 FASTKD5 GSX1
TDO2 AHNAK2 DMAP1 INPP4A UBN1 SYT3 FCGR3B SMOX MICALL1 PLN KIAA0513 LOC107987479 ADAP2 NFKBIA GIGYF1 ADRM1 CILK1 THSD1 RAB17 DNAH2 CYB5D1 KLHL42 SGPP2 CASC3 NEB
ATAT1 DHX33 ADCY4 PALB2 RNF213 DENND6A LPXN RAPH1 MED29 FGR ZNF761 EXOC8 PLA2G4B NKRF SURF2 SOX4 KCND3 CSF1R TPM2 CRYBG3 DCAF16 SLC30A8 TNFAIP2 GPR68 RAB27B
TASOR2 MAP4K1 RAPSN CYP1B1 TGFBRAP1 UPF1 SEMA3G ZNF346 DBN1 RNASE12 DBH SAMD8 TRIM26 MSI1 FBXL3 ARHGEF11 NSMF SEC14L3 TCF25 DDR1 PCNX3 TONSL MAP3K2 KLC1 LRRK2
PTAFR ZNF16 DPY19L3 ARHGEF1 TNF ADAMTS1 ANGEL1 VWA5A ZNF549 AHRR KHDC4 CD2AP ZC3H4 CARD19 TERF2 SLC25A19 CENATAC MSH5 DENND1C ZFYVE9 PAX6 TIMM23B SOWAHC TNIP3 ARHGAP33
PRR22 PAPLN KDM4D OR9Q2 WNK2 HLA-DMB RAPGEF1 GNG3 ZNF251 UST TYW5 CTNNA1 LENG8 KIFC2 PLA2G7 LMOD2 MAP4K5 THEM4 ZNF569 PRKAB1 COL27A1 ZNF439 GSR ID1 ABCA5
NPEPL1 EXOC3 GFER SLC6A6 ABHD18 RASL10B MUC20 INAVA NABP1 STRN4 UNC119 CTTN LRP8 GATAD1 DOK7 AMPD3 CPT1B TTC39C MVP SRD5A1 ZBTB39 ACADSB RBBP9 ZNF83 PLIN2
TSC2 DTNB WNT7B SORBS3 ZNF142 EPB41L3 JUP ZNF124 ABHD4 SLC37A1 GIT1 NEIL1 PPP1R2 CXCL3 MSANTD3 TAPBPL NOLC1 PCNT CD38 ACOT6 RBCK1 METAP1 SSH1 APOL1 IKBKG
MARCHF1 LTBP3 FBXO28 LOC102724428 CDC42EP3 ALG13 TLR8 RIOX1 SNAPC4 CFAP210 PARP9 ASB13 SEMA4G VCPKMT TGIF2 RIN2 ITGAL TRAF5 THBS1 RAB12 ZNF774 GBP4 SRSF5 HMOX1 FAM110A
ARHGAP5 SEPTIN10 TRIM56 CRTC3 CEP95 KIF3A VAPB ADAMDEC1 KCTD12 TIAL1 TGFA CUBN S100A12 ZNF605 SECTM1 ZNF783 NOL9 CEP250 MINDY1 ZNF469 C5orf24 TAGLN KLF5 CYP27A1 KIF5A
RPS6KA6 PDLIM5 NDOR1 MYO15B

Down-regulated or lower (1769):
EIF3L, AP2B1, ALCAM, TMEM164, DNASE1, CCND3, DCAKD, RXRA, PIEZO1, AK2, ADGRA3, SPATA31F1, ZDHHC6, CRELD1, NSDHL, FCER2, RNF41, SLC39A8, EIF2S2, LYST, RAB1A, RPN2, EEF1G, RGS10, MINPP1,
ICMT, GNAQ, RPL32, NEDD9, MRPL17, APOD, ESD, GGCX, HSPA1B, BST2, SLC1A3, IL10RB, TUB, FLRT1, CASP7, COPA, RASA2, MCM6, DOCK10, SERPINB1, ITGA5, MYDGF, FBXO6, ERMP1, COLGALT1,
ATPAF1, SLC27A2, B3GNT5, ACSS2, COL4A1, DMRT3, TNFSF13, SLCO1A2, PRELID1, CALM1, DERL1, PLEKHG3, CKS1B, RAP1GDS1, DHRS7, PIEZO2, LRBA, ANP32B, SAAL1, PHGDH, SC5D, DEDD2, RPS4X, SOWAHD, CKLF,
TMT1B, XYLT1, CPSF2, HLA-DRB1, RAB23, CD99, OPN3, YWHAE, CAB39, BCAT1, PSMD10, YARS1, ATP10A, YIPF3, CERT1, H3-3B, SLC22A16, ATP13A2, MESD, IER2, RDH11, BUB1, FOCAD, CAVIN3, TGFB2,
DMXL2, SERINC3, SNX2, RPL6, PLPPR3, DDIT4, CDK6, DNAJA4, SNRNP40, PLEK, ZNF778, TVP23C-CDRT4, PTK2B, PIGA, APOC2, SPNS3, SNRPN, HDAC9, MAD1L1, KDM4C, RTN3, HAX1, ANKRD42, PNKD, RPL35,
RHEX, PIK3C3, ZNF536, TMEM258, ERN1, MRPL45, ZHX2, VCPIP1, PPM1E, RNASEH2C, ZKSCAN3, VKORC1, ZNF77, CLIC4, RECK, ESYT2, ALDH6A1, VAV3, STX10, SLC26A6, ATP2A3, ASS1, LARS1, SNTB1, SLC16A13,
MRPL18, DBI, HACD4, GOLPH3L, SLC2A14, FLVCR2, RPS26, GET3, RNASEH2A, KPNB1, ROS1, TMEM50A, SLC25A3, LSM1, UBB, ELANE, ANO10, QPCTL, IGF2R, GPX7, SLC39A10, HSP90B1, CEBPG, SPTBN1, HNRNPK,
SLC20A2, SERPINE2, HNRNPA1, SLITRK4, LTC4S, KANK2, COMMD1, RPE, CD300A, TMEM109, DIP2B, HMGCR, DENND5A, JAK1, TRPM4, DARS2, ITGB1, NIPSNAP3A, NT5E, MACF1, ANTXR2, CGGBP1, ERP44, PKP4, ATP8B2,
LGR4, SPCS3, FAM107B, PGRMC1, XPO7, SLC33A1, GPCPD1, COL9A3, SMARCC1, GRPEL2, EEF1E1, RTN4, GARS1, SETX, COX7A2L, MTCL2, CD46, SCFD2, CERCAM, ZKSCAN5, YTHDF2, CETN2, HTRA2, VSIG2, MAGED2,
ARL4A, REEP5, ZNF277, FTO, NAV1, MID1IP1, PAG1, MCM7, SOCS5, EIF3F, PRKCSH, TMED2, FXR1, CHPT1, ERLIN2, UBXN1, ALDH1L2, HLA-C, ULK4, RPL8, ADAM10, SLC31A1, CRIP3, TPP2, THAP2,
RACK1, TERF2IP, CCT8, TMEM52B, MYCBP2, RPL10A, PRXL2A, SSR3, HMGB3, NUP205, SLC35E1, JCAD, NFYA, RNF26, JDP2, SORL1, OBSCN, KANSL1, OTUB2, BIRC2, MFSD1, SLC22A15, HIRA, TASP1, TSPAN3,
NRDC, ATG3, KDM1B, SREBF1, USP39, MPST, TSPAN4, MCM3, VCL, CHST11, PRKAR1A, RMDN1, RPL18A, COL4A2, TAF5, DNAJB11, TNIK, SET, S100A9, MARS1, PLOD3, ANP32A, CPQ, TMEM59, DOCK1,
NEK6, GOPC, ACSL5, ZNF217, NIBAN1, WDFY3, CISH, CCNB2, GALNT15, RPS2, CNST, UHRF1, NSD1, HBS1L, MRPL44, SH3BGRL, RPN1, FADS2, TOR2A, KCNK5, PCNX1, H2AC20, NR6A1, ATXN1, MICU1,
NPC1, ABCB7, PSENEN, DPM3, TRMT1L, PREB, GTF2A2, IFT140, CDHR1, HLA-DPA1, ARHGAP26, SLC7A2, PLAU, CSPG4, ACAD9, SF3B1, AIG1, CYBRD1, MAPKAP1, LYL1, PSAT1, AUH, MED28, PGM1, TRERF1,
RCSD1, FRYL, DNAJA1, ABTB2, DISC1, EFTUD2, RABEPK, RPL14, B3GNT2, IPO11, TMEM183A, AMMECR1, DYNC1I2, GALNT10, CKAP2, POLA1, PLA2G15, CD74, TSC22D3, S100P, PIKFYVE, ENO1, TKT, PIGK, RAP1GAP2,
BEX2, PTCD3, LITAF, DOCK11, RPS7, LASP1, MPDU1, ICAM2, AHNAK, TIMM44, CALU, PBDC1, DERL2, BCL2A1, ST3GAL2, SPAG6, ATP8A2, HNRNPC, RUVBL1, KDM7A, NHSL2, DDOST, PLA2G4A, RHOT1, HADH,
ITPKA, VAV2, SLC38A2, SLFN11, MCL1, OXCT1, ANOS1, PROK2, TRIB3, GLB1, CLDN12, MCEMP1, CHURC1-FNTB, TSPAN31, BET1, MGST2, TK1, RAB10, ARHGAP23, GRK2, CASP10, PPP1R7, STOM, DUSP6, EXOC4,
TMED8, ABCD3, TRPM2, HERC1, EEF2, DHTKD1, CNN3, ATM, VLDLR, FOSB, YPEL2, CLPTM1L, WDR83OS, MGLL, MPP7, SYK, ENSA, CCPG1, NECTIN2, IPO5, KATNAL2, TRIQK, FDFT1, ZBTB7B, MFAP5,
HHLA2, TAGAP, ALG1, FGF10, HERC4, NME1-NME2, RAB43, VAT1, PAQR8, PALM2AKAP2, IL12RB2, ARHGEF6, SLC24A3, NUP188, CALM3, SLC1A4, DOCK2, MGAT5, ATAD2, TSPAN14, HSPA5, SEL1L, PRCP, TPI1, SLC7A1,
MAMDC2, MYLIP, RAB32, SESN3, NAT10, CDR2, ITGB2, UNC13B, GOLGA8T, CBX1, RPL4, DDIT3, PNPLA4, ACLY, UHRF2, TNN, PCYT2, HEATR1, PDE4B, MARVELD1, APOL6, ADGRA2, SCHIP1, ACADM, SLC71A2,
CORO7-PAM16, COPRS, SWAP70, LOXHD1, FARS2, ANKRD36C, CCNA1, GBE1, STX5, LMO4, PCCA, ZNF616, PRICKLE1, RPL7, SNX13, RPS3A, ADM2, GART, STC2, TNFAIP8, TMEM38B, TUBA4A, CD28, DUSP16, TCF7L2,
INAFM2, RPSA2, RAB37, NUCB1, MSH2, ARHGEF18, AACS, SOAT2, RALA, WDR48, RPSA, DHCR7, REEP3, RHOBTB2, HSPB1, UCHL3, ZFR, SLC40A1, ITM2C, STT3B, KDM5C, PCNP, SEPSECS, PCBP1, TIMMDC1,
TMC8, XBP1, MLKL, EEF1B2, H2BC9, GTF2H4, YIPF2, TUBE1, NUDT21, RAB11A, DHRS4L2, ATP5MC2, TOP2B, DPYSL2, ARHGAP35, ARL6IP5, UCN, MOCOS, JMJD6, AK4, KCNQ5, EIF1, CEP128, RPL26, CSTA,
CLU, ANKRD33B, GLT8D1, RPS11, CAP1, FAM174C, HMGCS1, ADGRE5, SOCS2, MYCBP, MINDY2, DCUN1D4, SLCO1B1, ANXA1, GPR180, RPS5, PHB1, RPL18, NBPF14, SLC44A1, MCEE, DCAF7, CTNNBIP1, PIWIL4, ARMC10,
GCNA, SEC61B, KIF21B, RAB13, SYNE3, DCHS1, UBA2, UXS1, HSP90AB1, CRELD2, SSR2, DEPTOR, USP24, PHACTR3, EVI2A, FICD, ITGA4, RCN1, GZF1, HOXA10, HSP90AA1, TMBIM6, XRN2, RNF145, ILK,
PDGFC, GPT2, ARF4, ARSD, SUCNR1, BCL2, MRPL1, PIGN, ADRB2, TMED7, NOP53, HMX2, LAMP1, PGAM4, RASGRP2, TMEM135, SLC47A1, RAB7B, SEC61A1, ADGRL1, MTCH2, HOMER2, ALDH18A1, SMIM29, HSPH1,
CD63, SMARCA2, SNX27, TMEM107, CTBP2, GAB2, JAG1, KANK1, PAFAH2, RPL12, SLC7A5, KBTBD3, FUNDC2, RPL17-C18orf32, LAMTOR1, SCAMP3, S1PR3, CPNE8, SURF4, CIITA, TMED7-TICAM2, KIF26B, GNS, PIGF, HMGN1,
WDR5B, ZNRF1, PSRC1, CCNG2, PPIA, FPGT, OSBP, LDAH, OS9, STMN1, ACTA2, PPP2R5A, RPL36A, MCUB, PPP1R3G, TENM1, ATP2B4, UBR2, ACAD10, DAD1, ITM2A, SLCO4C1, DPYD, SUMO2, P3H1,
SRSF2, S100A10, ARSF, PLPBP, RNASE2, JADE1, IL31RA, ZNF419, NLRC3, BAZ2B, TUBB, PRKCA, DYNC2I2, SMIM24, DDX60L, PRDM8, DNTTIP1, MBOAT1, CD82, TGFBR1, GANAB, MVD, DENND1A, CHST13, RPA3,
EMILIN2, BLTP2, ATP23, NADSYN1, RNF130, VPS35, IFT57, CYRIA, SAE1, UGT3A2, MGST3, ZNF658, UAP1, TMEM120A, PLEKHF2, AGXT, CGAS, TICRR, PHF21A, SPOP, RPS15, UBXN7, UBR7, SCGB1D1, RHOC,
PTGDS, TSEN15, RPL5, GPC5, GGT1, FRMD3, CLCA2, ELOVL5, RPL21, TRIB2, SDF2L1, P4HB, MATN2, ADH6, GNA12, SIL1, COPS4, SIPA1L2, TYMS, CIPC, AXL, CHIC2, RIPK2, PPM1M, LOC112694756,
FIRRM, SV2A, MAGT1, EIF2AK3, GRID1, ABCD1, HLA-DRB3, PAIP2B, MUSK, NEIL3, ACSL3, DIAPH1, RPS6KC1, DHCR24, NUCB2, TP53BP1, TRAPPC5, RAB33A, SORT1, RCAN2, LAPTM4A, NBPF19, NT5C2, HLA-E, ALYREF,
MARCKS, EDEM1, IRAG2, SSR1, SPC24, PLPP5, IRX3, JADE3, ATG5, HSPA4L, ZNF407, HS1BP3, ISOC2, CHD3, PXK, HSPA1A, LTAP1, TIMELESS, POLR1F, MAD2L2, PTDSS1, SRPRA, HDAC8, ZNF780A, MSRB3,
SPARC, SSRP1, SMIM34, AGTRAP, TRAF3IP3, APEH, COX15, PPIB, GAS1, ALDH9A1, SEC23B, SARS1, LRP11, TJP2, GTF2B, OCLN, HLA-DRA, SNX18, B4GALT5, ANO6, PLP2, NUMB, NBPF3, MTHFD1L, PGAP4,
MAPKAPK3, DDX41, TMCO1, CRLS1, UFC1, SARAF, INPP5D, INHBE, FBL, PPP2R1A, TTI2, AHCY, HSD17B8, ZNG1B, CHAC1, PPM1K, ZFP92, NPR2, CLTA, C14orf119, TSKS, SDF4, MFAP4, IGFBP2, PYGL,
PRDX4, INPP5B, ITPR1, HSPA13, FLT3, PALM, PSD3, CWC27, SEPTIN3, LTA4H, INTS8, YIF1A, XPOT, GOLT1A, FAM78A, IL1RAP, DNAJC10, GLYAT, CENPW, SPON2, SPCS1, CDYL2, LDLR, UBA1, RPL29,
HTRA3, DYM, ALDH2, ST3GAL4, SMIM30, LAMP5, USP20, ADIPOR2, ALDOC, DPH3, ZNF343, CX3CR1, AIF1, CLCN6, CARS1, LY86, SPTSSA, ATG7, ZBTB34, METRNL, SACM1L, PDXDC1, CHMP5, OAF, COPB1,
SUPT3H, WRNIP1, CCDC117, MMAB, PIGB, H2AB1, SLC39A14, ACBD3, ATP5PB, HADHB, EPG5, FBXO34, CETN3, NKG7, CDK9, RHOH, RORA, HNRNPA3, CCT5, ARID1B, SYNM, SRGN, PLRG1, SPAG9, LDHA,
STARD4, GFI1, DCPH1, FLOT2, HEMK2, TMEM97, DCAF11, TEC, LZTFL1, COMT, DPY19L1, TMED3, ARL6IP6, TGIF1, HEXIM2, ATP6V0E1, NUP210, CD53, SZRD1, VAMP8, GSPT1, STAT3, CNPY3, TCF12, BCAP29,
NUS1, SMIM15, RPL3, ARMCX5-GPRASP2, SHISA2, CEBPD, TNNT1, EYA3, SLC35B1, CTSG, HSPA8, FOXP1, ZC3H15, IL1B, MRC2, MRPS7, CNOT6, CCT7, DCPS, NNT, EHBP1, VPS8, ARF3, H1-4, ANKRD22,
HEATR5A, MED30, FBXO8, SLC12A6, SQLE, SLC25A6, PRKCB, VPS41, PRTN3, HERC2, SEPTIN5, CDK14, RPS27, ZNF367, SPTY2D1, NXF3, LATS2, LRRC59, LY6K, CELSR1, PPP2R5C, TP73, MEGF8, TPT1, ACACA,
P2RX1, ANKRD44, PDIA6, PCBP2, MED8, PRSS12, RFX3, CYP51A1, PRAM1, OGT, CDC6, ZNF609, CDKN2A, FAF1, ENOX2, MAGEA8, CD244, EEIG2, TM9SF2, PDE7A, ERGIC1, EMP3, HS2ST1, ATF4, PFKFB4,
TLN1, PTGFRN, RNF113A, FLVCR1, SLC20A1, SNRK, ETHE1, MYO10, RPS20, AGPAT2, PJA2, CYFIP1, COPG1, ZFAND6, ATP6V1E1, METTL9, MRPS24, TXNDC12, APOLD1, SLC71A1, LTN1, VPS13B, SLC2A5, NACA, IVNS1ABP,
TXN2, VDAC3, SLC2A9, HSD17B11, IGBP1, RELL1, FUT8, HIPK1, HSD17B7, SUCLA2, LONRF1, CAMKV, ARHGAP15, RAB3D, TRIM27, POT1, GNG7, HMGB1, NAIF1, COPZ1, RPS6, TBC1D14, POMK, BTK, RIMOC1,
S100A11, STING1, SEC24D, GFM2, STMN3, RNASEH2B, UVRAG, NCAPG, ARHGDIB, VEGFA, MARCHF3, ANXA6, PPY, THSD4, SNCA, EBF3, ACSF2, NPM1, RAB38, COL23A1, PROC, NFE2, XRRA1, SPART, TXNDC5,
RPL13A, ST8SIA6, SCAP, NPEPPS, NPW, TBCK, CASK, RPL15, ERLEC1, PIGV, RMI2, KCNJ11, TADA3, GNA15, SGSM3, TYRO3, WDR41, HERPUD1, SLC37A4, GOLIM4, PANK1, MYL12A, SP4, CUTA, P2RY8,
SERP1, GSDMB, CDK4, PTGFR, TMED9, XRCC6, ABHD10, CPNE5, ARMCX3, COASY, KDM4A, VILL, PADI2, POLE3, ZNF395, SPINK2, DYSF, PLTP, FNDC3B, RPL7A, ORAI3, CTDSP1, PLEKHH3, CFH, TTC39B,
THADA, IBTK, COLEC11, CCDC90B, RNPEP, ABCA1, VPS54, PPP3CA, SLC75A1, SERINC5, ACO1, ZNF627, RNASEK, RSL24D1, LAMP2, PLCB1, DRAM1, TECR, RPS16, TSPAN32, SLC9D1, NPM3, TMEM126B, ANKRD27, RPL23,
NRGN, TAPT1, DBT, NSF, CLDN10, AZU1, IGFBP7, EPHB4, SLC10A7, KIAA1614, SLC7A8, YIF1B, DPH6, MRPL13, HIBADH, ATP1A4, LTK, PEX6, EIF3M, PSPH, COPB2, LAPTM4B, BRWD3, CES1, TWF2,
DOP1A, TMEM218, GPR85, NCAPD2, MRPS27, NMT1, ZNF438, REST, SPAG7, CBR1, ATP8B4, MCTP1, MPO, TBC1D5, MTHFD2, TNFSF4, EIF4EBP1, TBCCD1, GLIPR2, PPP1R16B, NOL11, PPID, MSMO1, MORF4L2, CDPF1,
HLA-DMA, SLC33A2, GLCCI1, CD163L1, PLXND1, SLC39A9, SPIN4, RAC2, ART3, SDHC, GTF3C3, TBC1D4, SYTL1, ARL8B, ZBED6, TBC1D1, DNAJB6, GLUL, STARD8, PNPLA8, VAV1, MS4A3, QPRT, LRG1, RRM1,
RPS8, SATB2, SHMT2, KIF16B, TRAM1, COPG2, FSCN1, DEPDC1B, MBTPS1, INSIG1, PPP1R9B, GALK2, TNR, CNN2, ATP2A2, AARS1, GALNT2, RFTN1, PPP1CB, TREM2, SCCPDH, NDNF, DDX49, KCNE1, GPD2,
HOMER3, PHKA2, UGGT1, IGFBP4, POLK, SLC39A11, TARS1, C1GALT1C1, CSNK1G3, POU3F2, TOX4, GADD45B, DHX9, UTRN, CLEC5A, BSPRY, FKBP2, SLC17A5, UBASH3B, ATF3, SLC7A11, HSD17B4, MRPL10, ETS1, SSH2,
ROGDI, ESYT1, SLC1A5, TM7SF2, CORO1A, CAPN1, NCKAP1L, RCAN1, EI24, TMEM106C, ASNS, HS3ST1, EHD2, DIAPH2, CHORDC1, SF3B3, DNAJC3, HPSE, NIPAL3, LZIC, MCTP2, TYW1, ARPC2, SH3RF3, NUP35,
TCEANC2, FBXO10, RIDA, CTDSP2, DDB1, CEBPE, KDM3A, NCK2, PLIN3, HSPA4, TMEM263, PDIA3, ZNF516, SRP54, SARNP, MLEC, EIF4A2, SLC25A1, RNF146, SRPRB, ARPC1B, TAGLN2, PGM2, STIM1, UNC5C,
UBE2T, C11orf21, UBAC2, TFRC, RPS4Y1, TENM3, TUBA1B, CTSC, ZNF672, RUFY1, TOP2A, IPO7, ZFYVE1, NECAP2, MDN1, GMPPA, MAP2K6, BAHCC1, MSRB2, MYL12B, MVK, OMA1, RAN, MAP3K1, PLAG1,
SLC3A2, PDE7B, FUZ, MTDH, IRAK2, VGLL4, RUSF1, THOC3, TESC, CKS2, EIF3H, RIC1, PDCD4, ANXA2R, INSR, FCGR1A, ARPC3, AHSA1, TMEM216, FYN, ANXA8L1, DNAJB9, SF3B5, LMAN1, RNF24,
YY1, TMEM147, CAMSAP2, STK39, RGCC, HYCC1, SNX3, SIPA1L1, FASN, KBTBD8, TMEM39A, ARID5B, MFAP1, LONP1, NCAPG2, EGFL7, CANX, HPRT1, AK1, TBC1D22B, PPARD, NCLN, IDI1, SNUPN, F11R,
BRWD1, SFMBT2, OSTF1, LMBR1, SELENOK, ISYNA1, NOMO2, MCFD2, WDFY1, ANKRD63, CDC123, PPT1, TMEM205, INKA1, PPP4R3B, GOLPH3, LMO2, RPS10, DOCK8, TMED10, HADHA, ADRB1, P4HA1, ARHGEF40, RPL30,
C2orf42, PRKDC, SCARB1, RFLNB, PRSS57, PTGER3, RPS6KA1, EDEM3, RNASE3, FOS, RCC1, DZIP1L, UBE2C, MRPS23, NARS1, DIXDC1, CEBPB, TSLP, SH2D3C, LYSMD3, RBM39, ANKRD28, SIAE, DEFB1, ATP5PD,
BCL7A, POC1A, ORAI2, SPIDR, BSG, UBL7, CDS2, XRCC5, INPP5A, MLC1, FAM220A, HDAC4, CDKN2B, PTGER2, OTULINL, SYNGR1, LRIF1, ZNF436, SEC14L1, RPS15A, SLC38A9, CLASP2, DYNLT5, CLSTN2, RAB27A,
ATP6V1F, S1PR5, MLH1, DLC1, TBC1D2B, TTR, EBNA1BP2, NUDCD1, TRMT11, REEP6, ZNF133, CRBN, ALDH3A2, USP25, EMC1, CLIP2, ORMDL1, CHCHD7, C12orf57, RBM6, TRIM9, EEF1A1, INPP4B, SND1, FUBP1,
JAZF1, CLDN1, SPTLC2, QARS1, HCST, RPL27A, SMAP2, LMAN2L, TBL1X, CDKL5, ADGRL3, SPRY2, GPAA1, PDCD7, B9D1, SELENOF, OSBPL1A, NMNAT3, PGM3, HMGB2, IDH1, RALGPS2, NFU1, TIMM17B, RPL11,
SLC35A1, BTG1, BANP, GADD45A, TESK2, SLC2A3, SEPTIN9, AVEN, FOXN3, MANF, TUBA1A, FDPS, E2F7, NCF4, VKORC1L1, USO1, HMG20A, HYCC2, RNF10, SREBF2, ARRB1, ASF1B, PPA1, SSBP1, ELFN2,
SESN2, MSANTD4, APP, FKBP4, TRIL, INHBA, MARK3, PCTP, GABARAP, GRB10, SEC23A, HYOU1, LDHB, ELOVL1, ASPNAT, RET, PCGF1, TTC9C, RAB1B, PIP4K2A, LOC102724560, LRPAP1, ANAPC10, PCK2, SLC30A5,
SELENOS, KDM4B, HEBP2, TYROBP, CHSY1, SUN2, DNAJB1, KBTBD11, CALR, SPCS2, TMEM187, RBM14-RBM4, RNGTT, PYCR1, SDC1, IL21R, RNF19B, TNKS, PTPRJ, WBP1L, BHLHE40, RABGAP1L, KCNE5, IARS1, ITGA7,
PRG2, AKAP13, JADE2, ZDHHC2, P3H3, TMEM222, RBPJ, FNDC3A, SLC15A2, ST8SIA4, EIF4A1, S1PR4, TM7SF3, SEC13, CDC26, PCOLCE2, SESN1, SUCLG2, ANXA5, RPS24, UNC13D, DPAGT1, GOLGA8N, TCTN3, NREP,
NUDT16, NTPCR, CLIC1, LPCAT3, COG4, SLC35B2, ADSL, INSIG2, WDHD1, STXBP5, LRMDA, KRT80, SCD, ERP29, FLNA, NDUFS1, FAR2, PDIA4, PTTG1IP, RCHY1, OSTC, LONRF3, HBP1, KDELR2, CDA,
SH3D19, ZMYM4, DIRAS1, NTSR1, RPL22, CCN3, SMARCAL1, AKR1B10, CALCOCO2, DNAJC1, ARFGAP3, CYB561A3, STK40, EHD4, PTPRN2, FBN2, RAP1A, RPL37, PI4K2A, B4GALT3, CDKN1B, RARS1, ERLIN1, STT3A, TOMM6,
CLEC11A, PRRC1, KDM5B, ADAMTS2, ULBP1, SUB1, DNAJB4, ATP5PO, UBE2E2, EPRS1, DNASE2, LGALS1, CCNG1, SAMD13, ACTR3, ICAM4, YIPF5, SCAMP1, EIF3E, RAP2B, C2CD5, EIF2S3, UBE2E1, CR1, CDC42,
NXN, APBA2, CDK2AP2, EIF4B, RHOA, EDEM2, TMTC2, TMF1, DSCAM, PPFIBP1, MOB3B, MGAM, ALG8, HAT1, HSPD1, LMNB1, CISD2, ZFAND3, TRIB1

Gene set: GSE199204,GSE211619 4 V 3 GLUTAMINE HUMAN
Study: GSE199204, GSE211619
